Gene list: Temuterkib_NCI-H2030
Species: Homo sapiens
Database: Harmonizome dataset Tahoe Therapeutics Tahoe 100M Perturbation Atlas
Description: Temuterkib perturbation in NCI-H2030 cell line (Tahoe Therapeutics)
Set type: drug perturbation
Association: gene-drug perturbation associations by differential expression of gene following drug perturbation
Measurement: gene expression by RNA-seq

Increased expression (100):
PDE4D, GRAMD1B, ROBO2, THSD4, AKAP12, SAMD4A, PITPNC1, FAM107B, SMOC1, MCL1, DOCK4, ASPH, IGFBP3, PM20D1, SOD2, DOCK5, HIVEP2, DYNC1H1, ARHGAP26, KYNU, DST, HSPA8, SVIL, MACF1, GBE1,
WWOX, LDHA, AGAP1, FNDC3B, PLOD2, TPM3, SIPA1L1, MYH9, HNRNPA2B1, ZSWIM6, HNRNPA1, PPP1R15A, MAML3, AHNAK, ATXN1, SHANK2, IMMP2L, RAD51B, SPTBN1, GOLGB1, PDE10A, EGFR, APP, PTPRM, PHLDB2,
CFLAR, BRD2, EXT1, BASP1, INTS6, LAMC2, CYTH1, FOS, EXOC6B, LPP, ITGA2, GLIS3, HSP90AB1, HLA-B, MGAT5, TBC1D8, MYO1E, ASAP1, EIF3A, MYL6, VPS13B, ZC3HAV1, VCL, LAMC1, GALNT2,
UBASH3B, LRMDA, APLP2, TTC28, UTRN, MBD5, BCAR3, ABTB2, EFNA5, CYP24A1, FHIT, EEF2, PMEPA1, EIF4G2, CMIP, PLEC, RNF213, NHS, RABGAP1L, PTPRJ, PARD3B, SLC9A1, SMAD3, NPAS2, ZNF638

Decreased expression (100):
- GAPDH (glyceraldehyde-3-phosphate dehydrogenase)
- MT2A (metallothionein 2A)
- FTL (ferritin light chain)
- TMSB10 (thymosin beta 10)
- VIM (vimentin)
- HSP90AA1 (heat shock protein 90 alpha family class A member 1)
- PABPC1 (poly(A) binding protein cytoplasmic 1)
- IGF2 (insulin like growth factor 2)
- PFN1 (profilin 1)
- RPL19 (ribosomal protein L19)
- ACTG1 (actin gamma 1)
- ERO1A (endoplasmic reticulum oxidoreductase 1 alpha)
- PTMA (prothymosin alpha)
- AP2B1 (adaptor related protein complex 2 subunit beta 1)
- RTN4 (reticulon 4)
- TOP2A (DNA topoisomerase II alpha)
- SLC38A2 (solute carrier family 38 member 2)
- TFPI2 (tissue factor pathway inhibitor 2)
- HMGA1 (high mobility group AT-hook 1)
- MAP1LC3B (microtubule associated protein 1 light chain 3 beta)
- RPLP0 (ribosomal protein lateral stalk subunit P0)
- LANCL1 (LanC like glutathione S-transferase 1)
- FTH1 (ferritin heavy chain 1)
- RPS21 (ribosomal protein S21)
- RPS19 (ribosomal protein S19)
- TM4SF1 (transmembrane 4 L six family member 1)
- USP3 (ubiquitin specific peptidase 3)
- RPL8 (ribosomal protein L8)
- ATP5F1B (ATP synthase F1 subunit beta)
- NOP58 (NOP58 ribonucleoprotein)
- WDR43 (WD repeat domain 43)
- ERBIN (erbb2 interacting protein)
- RPLP1 (ribosomal protein lateral stalk subunit P1)
- SLC2A3 (solute carrier family 2 member 3)
- RPL36 (ribosomal protein L36)
- RPS8 (ribosomal protein S8)
- CITED2 (Cbp/p300 interacting transactivator with ED-rich tail 2)
- S100A6 (S100 calcium binding protein A6)
- RPS5 (ribosomal protein S5)
- EIF1 (eukaryotic translation initiation factor 1)
- RPS25 (ribosomal protein S25)
- RBM39 (RNA binding motif protein 39)
- RBM25 (RNA binding motif protein 25)
- FGB (fibrinogen beta chain)
- RPL23 (ribosomal protein L23)
- MIS18BP1 (MIS18 binding protein 1)
- PAWR (pro-apoptotic WT1 regulator)
- RPS15 (ribosomal protein S15)
- ZNF207 (zinc finger protein 207)
- TAF1D (TATA-box binding protein associated factor, RNA polymerase I subunit D)
- RPL35A (ribosomal protein L35a)
- TFG (trafficking from ER to golgi regulator)
- NQO1 (NAD(P)H quinone dehydrogenase 1)
- GNAS (GNAS complex locus)
- TAGLN2 (transgelin 2)
- RPS23 (ribosomal protein S23)
- S100A10 (S100 calcium binding protein A10)
- YY1 (YY1 transcription factor)
- SRGN (serglycin)
- RBPJ (recombination signal binding protein for immunoglobulin kappa J region)
- TMEM123 (transmembrane protein 123)
- PDIA3 (protein disulfide isomerase family A member 3)
- RPS29 (ribosomal protein S29)
- P4HB (prolyl 4-hydroxylase subunit beta)
- SLC38A1 (solute carrier family 38 member 1)
- SERF2 (small EDRK-rich factor 2)
- PKM (pyruvate kinase M1/2)
- RICTOR (RPTOR independent companion of MTOR complex 2)
- ECT2 (epithelial cell transforming 2)
- CHN1 (chimerin 1)
- KHDC4 (KH domain containing 4, pre-mRNA splicing factor)
- EIF3H (eukaryotic translation initiation factor 3 subunit H)
- ZNF292 (zinc finger protein 292)
- ADGRG6 (adhesion G protein-coupled receptor G6)
- YBX1 (Y-box binding protein 1)
- IGFBP4 (insulin like growth factor binding protein 4)
- CYRIB (CYFIP related Rac1 interactor B)
- RPL28 (ribosomal protein L28)
- DENND4A (DENN domain containing 4A)
- GPRC5A (G protein-coupled receptor class C group 5 member A)
- YBX3 (Y-box binding protein 3)
- NAMPT (nicotinamide phosphoribosyltransferase)
- TPD52 (tumor protein D52)
- MORF4L1 (mortality factor 4 like 1)
- PHLDA1 (pleckstrin homology like domain family A member 1)
- NUCKS1 (nuclear casein kinase and cyclin dependent kinase substrate 1)
- EIF4A1 (eukaryotic translation initiation factor 4A1)
- PFDN2 (prefoldin subunit 2)
- RPL32 (ribosomal protein L32)
- RHEB (Ras homolog, mTORC1 binding)
- KHDRBS1 (KH RNA binding domain containing, signal transduction associated 1)
- PPP2R2A (protein phosphatase 2 regulatory subunit Balpha)
- NUP58 (nucleoporin 58)
- ATP5F1E (ATP synthase F1 subunit epsilon)
- KMT2E (lysine methyltransferase 2E (inactive))
- HIF1A (hypoxia inducible factor 1 subunit alpha)
- VEZT (vezatin, adherens junctions transmembrane protein)
- SEPTIN7 (septin 7)
- EGR1 (early growth response 1)
- VDAC1 (voltage dependent anion channel 1)
